Gene set: CPC014 VCAP 24H-isotretinoin-10.0
Species: Homo sapiens
Database: Enrichr library LINCS L1000 Chem Pert
Set type: genes differentially expressed after treatment with a drug or compound
Resource: https://clue.io/

Up-regulated or higher (17):
ADCY2, AKT1, BMP15, CDKN2D, CLEC4A, CRYZ, EFCAB11, EIF1AX, FUBP1, H2BC8, ICA1, IQGAP1, ITGB5, ITGB6, PLCB3, STK10, TCEA2

Down-regulated or lower (13):
- ATOX1 (antioxidant 1 copper chaperone)
- CNOT4 (CCR4-NOT transcription complex subunit 4)
- CORIN (corin, serine peptidase)
- EED (embryonic ectoderm development)
- FOLH1 (folate hydrolase 1)
- GABRG2 (gamma-aminobutyric acid type A receptor subunit gamma2)
- GJB5 (gap junction protein beta 5)
- GOLGB1 (golgin B1)
- KCND3 (potassium voltage-gated channel subfamily D member 3)
- OXCT1 (3-oxoacid CoA-transferase 1)
- PRKACA (protein kinase cAMP-activated catalytic subunit alpha)
- SPTAN1 (spectrin alpha, non-erythrocytic 1)
- TIMM17B (translocase of inner mitochondrial membrane 17B)
